CRCGN017_MCF10A.TP53.M_24H:G14
Homo sapiens, Harmonizome dataset Carcinogenome Chemical Perturbation Carcinogenicity Signatures

tanespimycin 3.33 um perturbation at 24 h in MCF10A.TP53.M (Carcinogenome)

Set type: small molecule perturbation
Association: gene-small molecule perturbation associations by differential expression of gene following small molecule perturbation
Measurement: gene expression by L1000 assay

Increased expression (1000):
AGR2, FOXO4, DNAJB2, HSPA1A, P4HA2, SYF2, HMOX1, CNRIP1, IGFBP3, PTPN6, GOLGB1, PRSS23, PROS1, PIK3R3, SARAF, GCC2, HSPA1B, NANOS3, CCDC28A, UBQLN2, UFC1, ST6GALNAC2, SQSTM1, NCK2, CALCOCO1,
LPGAT1, TMEM59, NUCB2, DECR1, CIRSR, PUM1, MTCH1, LRP10, PHIP, ECH1, CEBPA, PHF21A, NUDT9, TM9SF2, FAT1, LMBRD1, ST13, GABARAP, PLCD1, COL2A1, LETMD1, BAZ2B, VAV3, DSG2, HSPA8,
YPEL5, TMUB2, HOXA5, ERCC5, ABHD4, SATB1, TM9SF3, PNRC1, TMEM50A, PDCD4, ATP6AP1, S100A4, OPRPN, PBXIP1, BSDC1, DENND2D, ATF7IP2, MED23, LMBR1L, ACTMAP, GRN, IGF1R, VWA5A, AP1G1, ANKMY2,
ADI1, HDAC5, BNIP3L, CADM1, SIK2, PNPLA2, EIF3L, MINPP1, ZMIZ1, YTHDC1, GSTZ1, PDXDC1, ELSPBP1, VPS11, IST1, HSD17B14, ULK1, VIPAS39, ITM2B, FBXW4, NR3C1, ZNF384, DHX40, MFGE8, SERINC1,
TMEM94, CTSA, ADAM7, SYNRG, SSUH2, RETREG2, SLC2A10, SNX6, RABEP2, PRCP, QPRT, SCPEP1, ATP9A, MIA, DDX42, MXD4, DAZAP2, CDKN1B, OS9, TCF15, ELF5, PLEKHS1, COL21A1, OSBPL2, POF1B,
CTF1, GDF5, ARID4B, ERCC3, CDIPT, PTOV1, ERBB3, CLN3, PPFIBP2, SMIM29, IGF2R, TCIRG1, HERC1, GABARAPL1, ITFG1, SLC35E2B, PERP, CRISP1, CEP162, SIM1, UBE2Q1, FAM13B, OFD1, WIPF1, ATG14,
MYO7A, CYP4F12, TRIM62, PXDC1, CRYAB, STX5, RGL2, SPAG7, GALNS, LRRC41, MMAB, ATG13, CNNM2, MMRN2, LMF2, APOL1, NPFFR1, PDK2, CNOT1, TIMP2, BTN2A2, PLEKHM2, UBA7, SAP30L, TERF2IP,
IFT20, IGBP1, HDLBP, LY75-CD302, FAM110D, TMEM212, PIK3C2G, FAM53C, WDTC1, HEY1, AFTPH, ATP6V1E1, ORAI3, COL11A2, GOLPH3L, ADGRD2, USP9X, GSDMB, LEP, N4BP2L1, ZC2HC1C, SLC1A6, PSG2, PIK3C3, PDLIM1,
KDM5A, PLXNB2, ROM1, EAPP, KLK1, SERINC3, TRAK2, ZNF292, STXBP2, DDB1, OR3A3, WBP1L, DAPK2, CCNB2, BAG6, GRIA1, SLC16A4, UBE4B, ZNF175, ATG2A, TFAP2C, GPER1, FDXR, GIGYF2, TBC1D15,
FXR1, APH1B, ATG2B, COL9A2, SETD1A, KCNJ2, HS1BP3, CTDSP1, FIG4, HMX1, RBP4, DNAJB4, DOK2, PCDHGB5, PPME1, SOX10, MAP7, RDH5, EDDM3A, CYP39A1, COPB2, CNPY3, TRPV5, PIWIL1, NBR1,
LRRC1, MATN2, SLCO4C1, EFHC1, APOD, RIPPLY3, OSBPL9, CRELD1, SNW1, EIF3H, SUN2, H3-3A, PIK3C2B, ASPM, ANKZF1, EML1, STIM1, UPK1B, RB1CC1, SACM1L, SNAP25, VPS39, PTPN7, SYNPO, MINDY1,
NUP133, PLA2G15, ODAD2, INPP5K, CYTH2, DDOST, SMPD3, INSL4, MICALL2, PBLD, DNAJB1, MYLK, LITAF, PI4KB, INPPL1, HEXIM1, OGA, SMR3B, DDB2, PDE6A, SLC27A3, SLC39A2, RETREG3, NGFR, PDIA3,
DNAJA4, APOL3, NCALD, CDKL3, MAGEA10, WHRN, HSPB1, PTCRA, CLK3, CDC50A, APOL2, TRPV4, POLH, UCP2, PHEX, SRP14, ERO1B, GATA3, PRKCSH, PRAF2, GDPD5, COL4A4, PINK1, CNTLN, ACBD3,
GPX5, MEGF8, OGDHL, VPS35L, CRIPT, CDKN2C, MBTPS1, GPR143, PCBP3, PLPP1, VPS54, STX12, SCCPDH, B4GALT4, RBM22, AP1G2, COL1A2, FAXDC2, MOCS1, SLC5A3, GPR107, NDRG1, GRIP2, PLA2R1, HMG20B,
KEL, FAM193A, PGRMC2, CD1E, CCL22, DYRK1B, WIPI2, EFEMP2, YIPF3, ADGRG6, SULT1E1, TP53AIP1, BTG1, SRD5A2, FBLN2, OSER1, PNKD, CALU, NUMA1, SART1, KCNN4, CYSLTR2, WNT11, ZNF638, ABCD4,
PHF8, ATG9A, GABARAPL2, DRC3, EPPIN, GABRP, TTLL10, SKIC2, TNKS2, SLC49A3, HAO2, ALG12, PABPC1, PLCG2, TEK, CACFD1, AGBL5, TSKU, PHF3, CLTC, ARID4A, USP48, ZNF219, ARL4D, SCRG1,
VTI1B, POU2F3, CLU, KCNS1, S100B, BPTF, ZNF286A, APLP1, NHLH1, XCR1, TACR1, DEFB126, LDAF1, BICRA, MANBA, PHF1, ITGB3, HMGN3, INTS3, ATP6V0D1, MARF1, NADSYN1, CTAG2, CHD4, NINL,
TEAD3, GPX4, BAD, AMOT, IRS4, KCNK1, CSPG4, AHSA1, GPRIN2, NLRP4, ART4, ROPN1B, PCBP2, WSCD1, MAP1LC3B, TAC3, SF3B2, EGF, CYB5R2, CUTA, CX3CL1, KDM4A, SMR3A, MBD5, TCF25,
CRIM1, AGO1, DGKA, C2CD3, TTC17, DDR1, KDM6B, SLC30A3, PCM1, ING4, MYH15, RGPD8, LONP2, CASP9, NPHS1, TSPYL2, UBXN1, FMR1, KLHDC10, MAGED2, CD1B, ACSF2, KLHL25, MUC7, PSG4,
KIR3DL3, OSBP, BPGM, NRG2, EMC7, APBB1, EN1, SLC44A1, NOP53, DOP1A, LALBA, KIR2DL5A, SHC2, P4HA1, ITPRID2, DAB2, UPK3A, WIPF2, HOXA3, MMUT, NCOR1, DYNC1LI2, MYL6, GPRC5B, USP47,
RAB3GAP1, ITGAV, EDDM3B, NGF, ARFIP2, MACO1, ENGASE, PABPC3, ABCC5, GNAT3, PGCKA1, EFNB1, CNOT8, USP29, ITGAL, PLCB4, OCA2, CNPY4, BMP3, NCSTN, RRAGC, DNAJC4, BAZ2A, WIF1, SCIN,
MSI1, CYP2C19, AVPI1, RDH16, PSG7, RAB8B, AAMP, GNL1, RHOQ, DOCK1, CENPE, ABCB6, CRH, PDE6G, FABP2, EIF4B, EP300, RAB15, C1QL1, FCGBP, BLVRA, SOX30, SLC2A1, WIPI1, JAM3,
MSMB, HNF4G, SLC29A3, CALHM2, TAX1BP1, BCORL1, LOC122526780, FAM13A, CCDC9, IGFALS, ARL8B, HOXC11, VPS4B, CDC25B, UST, RAB4B, BTN3A1, SLAMF1, TACR2, HTR6, PPIL6, NSG2, PLD2, PLA1A, TET3,
HELZ, COPB1, MROH9, SLCO1A2, DLX4, DGAT1, DNAI1, MAGEB4, B4GAT1, RAB3IL1, HSD17B2, LOC128125814, ARAF, TRANK1, MCCC1, TNFRSF11A, KDM3B, VAT1, COL7A1, PLXND1, GTF3C3, CCNG2, PTEN, TLX1, C2CD2L,
PNKP, MMP25, ATP6V1B1, ARMH3, BMX, KCNJ10, RCN1, UNC5B, ASB8, FAM168A, DOK1, NUPR1, GSDMD, DHX8, PSG5, COPG1, RAP1GAP, HTR1E, FASLG, GAK, CTSV, IQSEC2, TDRD1, FRMD4A, COPZ2,
POMT1, SRY, SFXN3, CHD9NB, DVL3, ITPR2, COBL, NBEA, LOC107985101, NOX5, CHRNA3, BBX, CRYBB1, PSMD4, PAMR1, MOSPD2, DNAI4, PLEKHO2, IL1RAPL2, PRSS12, FOXN1, TMEM254, ZNF660-ZNF197, GCC1, USP11,
ZNF112, GDAP2, SPINT4, MAPRE2, SPSB3, MNX1, GNS, RSF1, ROCK1, TMBIM6, LOC128966586, JHY, CD80, ABCB7, MXI1, UBR2, PDZD7, BCO1, HTN3, SYNM, GPATCH3, TCF7, PI4K2A, UPK3B, PRKAA2,
ICOS, WWP2, ELF4, SEMA3G, KIF3B, WNT2B, FBXO2, ANKRD55, OXTR, CNPPD1, CD5L, SBSPON, SEZ6L, HECTD3, ERBB2, ZBTB33, UBE2L6, KRT9, LOC114841035, B3GALT4, HSPB8, CORO1B, CYP19A1, DLG5, GBP2,
SLC35F5, ELAPOR1, MAGEA8, AGBL2, SLC11A2, INHBC, VPS52, DNAH7, ENTPD2, RAB13, KDM2A, HSF4, CCDC181, ARHGEF10L, PSG3, DNASE2, CBFA2T2, DYNLRB1, MEPE, MAGEB3, BBS9, MAP3K11, TRIM8, BTN1A1, TBC1D22A,
EN2, CHP2, SEC14L4, MAPK8IP3, DMXL1, BRD8, GRHL2, BPNT1, COL9A3, TAAR2, NPTXR, STAT2, BEST1, AQP6, TCP11L1, MYRIP, WRNIP1, B3GALT5, KL, ANO2, ITGA10, GPR25, MAP2K5, PLA2G6, ACAD10,
ATXN3, EFNB3, ELOVL4, OLFML2A, TERF1, CCPG1, SOX3, HHAT, WFDC1, PPP1R9A, NLRX1, ATP2C1, ASXL2, BTNL3, RPS27L, IFNA2, PLA2G3, KCNJ16, BRS3, DNASE2B, CPLX3, MPG, FMOD, CLSTN3, NMBR,
SLC38A12, ARHGEF17, KCNJ6, FOXN3, MINAR1, CIDEA, UBE2C, CD63, ABCG1, CHST1, PIK3C2A, KATNIP, WDR48, B3GNT3, KLHL4, TRIM2, TAS2R1, CYP24A1, P2RX2, ABCD1, TP53TG5, PKIG, CBX8, ARID5A, RNF128,
TSPAN15, HOXA4, NFKBIL1, SMARCC2, IL7, SOD3, ABCA5, TBC1D19, NCAPD2, NXPE4, HERPUD1, GSTA3, MRPL18, DHX57, TSC1, ADAM20, PLXNB3, SCG3, HOXA1, UNC50, DNAJB12, HEXA, VPS13C, GPAA1, SEMG1,
CRELD2, ANXA13, NALF2, ZNF536, PCYOX1, CAPN6, DNASE1L3, RNF5, TULP4, BCAP31, ERN2, CDK11A, SECISBP2L, ATP2A3, IL21R, DENND2A, PTPRN2, FKBP6, DHX38, NDUFV1, CHGA, PADI2, ZNF224, NPHP1, TMEM144,
MC5R, PRKN, SEMG2, ARVCF, CLCN3, CD3E, LCAT, MICALL1, PROZ, UBE2H, RAVER2, TGFBR3, MAB21L1, FABP3, PGAP1, COG4, ITIH5, PPP1R16B, NXPH3, GRAMD1C, ACTL8, GSE1, HSD3B1, SPINT1, USP53,
BSN, MPPE1, CROT, HTN1, DCAF11, GAA, RELN, BECN1, PACC1, ARHGEF15, SIGLEC6, SNAPC2, HOXB6, CDK19, CRYGB, IGSF3, SLC9A5, ARHGAP17, KCNK10, USP8, OR7A5, CLCN7, PLCE1, ABCD2, CPLANE2,
EPHB6, NCKAP1L, DYNC2LI1, FUT5, DRC9, SYNC, BRD2, HOXA2, GPR137B, ARAP1, ATOSB, ACAN, SEMA3F, VGLL1, GPC1, HR, PIP5K1C, NYNRIN, LMF1, UFL1, KLHDC2, ATP8B3, CTAGE1, CALCOCO2, ACKR5,
H1-5, SVEP1, TFCP2, SNX13, SEC24B, ZNF585B, TRIOBP, HIF3A, MATN1, PACS1, INO80B, SORCS3, ATRN, EXD2, GNE, MBNL2, POU4F2, SLC67A1, PLEKHG6, PPT2, SLC6A5, AACS, AMHR2, DHRS3, TEX15,
ATP6V1H, S1PR5, ACOX3, ARMCX5-GPRASP2, FXYD3, PAFAH2, HRH4, OVOL2, FLRT1, PHKB, DIAPH3, NAB2, LAMA5, CORT, RFNG, SNX3, TP73, HSP90AA1, ZNF225, MYLIP, CLEC4M, STARD3, GATA2, TRIP11, SPACA1,
ESYT1, DDX25, SEMA5A, MLNR, MAP3K12, TAS2R4, CCNG1, GBA1, FPGT, CD22, STIL, DKK3, SLC7A10, RARB, NPBWR2, ZSWIM8, GCM1, TPM1, EDA, PLA2G2F, CAPN9, HS3ST3A1, CEL, UAP1L1, ANGPTL2

Decreased expression (990):
CYCS, FABP5, MYC, TSEN2, RUVBL1, TMEM109, EBNA1BP2, RPIA, C1QBP, SLC35F2, PSMG1, POLE2, PUS7, CCDC86, PUS1, INPP4B, NOP16, MRPL12, CD320, NME1, FAM216A, SLC5A6, PPRC1, ADRB2, IER3,
ACOD1, PAFAH1B3, MSMO1, MRTO4, PYGL, MSN, BYSL, AIMP2, PDSS1, POLR1G, EEF1E1, PYCR1, ABCE1, G3BP1, DPH2, SRMS, PWP2, RPP40, ELOVL6, ENTR1, PFAS, FXN, MRPL35, IPO4, SIGMAR1,
TIPIN, DCTD, TIMM23, ACOT9, NAMPT, TXNDC9, DUSP6, AARSD1, CUTC, TIMM8B, SLC25A32, CDK4, MRPS17, FASTKD3, NPM3, NFIL3, BCS1L, MRPL4, CLPP, PMS1, DNTTIP2, NAT10, NXT1, METTL1, WDR77,
RIOX2, PUM3, PAK1IP1, TMEM126B, PRPF4, LOC128966622, DNMT1, FOSL1, TIMM9, TRAP1, TRMT61B, PREB, MYBL2, SDHAF3, GART, GRPEL1, DDIT4, NCLN, PRMT5, FTSJ1, TTC4, HMOX2, RXYLT1, UCHL5, WDR43,
RABEPK, ANXA2, SUMF2, NDUFB6, CBR1, WDR12, MRPL3, ENOPH1, TRIP13, MRGBP, IFRD2, BOP1, POLR3K, POGK, GNL3, NHP2, DSN1, UPP1, PRMT3, NPR2, RMI1, NAA15, PAM16, PSME3, EREG,
SPPL2A, POLG2, WDR18, CILP, SRRD, NLE1, DCTPP1, LRRC20, ZNF274, CFAP298, MAK16, CLN6, SPRY4, TUBA4A, RRP9, TFB2M, TUBG1, CEP83, ZNF593, GEMIN4, EIF2B3, MRPS2, NOLC1, GCSH, GLRX2,
CDC6, ATP5MC1, NDUFAF1, ICAM3, IARS1, TIPARP, MRPL15, AMDHD2, MAT2A, RRP15, MRPL16, NOC3L, PLEKHJ1, DCK, MSTO1, CCND3, MCUR1, CISD1, PA2G4, OIP5, PRMT1, ASNS, GTPBP3, LSM7, COASY,
MTPAP, ABCF2, MTRR, CTPS1, NOP56, SPOUT1, MRPL39, PCNA, MCM10, MRPL42, MTFR1, POP7, OXLD1, DPM2, URB2, POP5, UBIAD1, DHODH, COA4, EIF4EBP1, RRS1, BCAP29, WDR74, EXOSC8, PLGRKT,
GADD45B, RPUSD2, FAH, NOL11, APEH, ANXA3, HNRNPAB, TIMM10, COL4A1, TRAPPC4, COMMD10, NUP62, SMYD5, COQ2, CDC45, OXSM, NDC1, DUSP4, DAZAP1, TAF9, ENDOG, SURF2, DKC1, TRIB3, PAICS,
GINS2, POLE3, BRIX1, IFITM3, TMEM147, PAXIP1, MCM6, MRPL17, PDF, SLC37A4, KYAT1, PPCDC, AGMAT, MTCH2, PYCR3, NFKBIA, MRPL58, TFB1M, FIS1, ANXA7, JPT1, TOMM40, XPO4, TIMM13, PARP2,
OGFOD1, UTP6, IL4R, COMMD8, SDHB, NUP93, PNO1, PYDC1, PPY, TIMM8A, TWNK, AKAP12, SMYD2, ADSL, DNAAF5, SLIRP, HAUS7, GPN3, NUP85, NDUFAF4, STK25, FEN1, POLRMT, PSMA3, ADISSP,
FJX1, EXOSC5, MID1IP1, POLR2H, GINS1, UBE2N, ITGAE, DBR1, GMFB, DUS4L, UQCR11, TARS1, RFC3, AGPAT5, TIMM44, SACS, GPD1L, EMP1, RPA3, LSM5, RUVBL2, UQCRQ, AP1S1, CCT5, YARS1,
UBE2G2, PDCD5, IGF1, RSU1, DUS1L, AK8, SNRPG, MIS18A, HDHD5, INTS12, WDR3, MTHFD1, NLRP2B, PHC2, OAT, VMP1, VCAN, ASL, NELFCD, PPP1R14B, AFG2B, STOML2, NTAQ1, NIT2, GAR1,
GRWD1, MRPS16, SLC25A13, PFDN2, ZBTB35, METTL18, LSM4, MRPS7, SNRPD2, DNPH1, NELFB, ETV4, GTF2A2, UQCR10, CETN3, LINC02762, IMPDH1, TAF1A, PSTPIP2, IRAK1, UNG, EEF2KMT, SS18L2, NOP2, DTYMK,
PSMC3IP, MAD2L1, ZBTB24, CENPX, HSD17B10, DDX56, SYPL1, EMC6, TARBP1, PGAM4, NIP7, SLC2A6, NSMCE4A, AK4, RWDD2B, SERPINB1, MTX2, MAP2K1, SSBP1, CARM1, TLR2, AKAP11, MCTS1, RFC2, QTRT1,
MAPKAP1, ATP5MF, CDCA4, RIOX1, RRP1B, MCUB, PALS2, DBF4, KLF2, TMEM267, EXOSC9, MRPL46, PCYT2, POLA2, PDCD11, SLC27A5, LBR, GNG10, TMEM33, NUFIP1, HSPBP1, NAA10, BCAT1, TICAM1, TNFRSF12A,
EZH2, AASDHPPT, SFRP4, CSTF1, DONSON, AUNIP, LOC128966597, TCEA2, SLC43A1, NAA35, LCMT2, NME6, UAP1, TSC22D3, DIMT1, TCTA, PPA1, SNRNP25, TTLL12, PSRC1, NOL8, LSM6, FPGS, PRPF31, MTERF3,
ERH, VBP1, HMGA2, APOO, THOC7, USP39, MRPS35, POLR2I, RFC5, MPHOSPH6, POMK, MCL1, AK6, TUBA3E, MCM3, PGC, PTPN12, GPS1, VARS1, MAPKAPK3, PALB2, NAV3, CRLF3, ATP5F1D, ZNF783,
SECISBP2, MCM7, SLC29A2, CDC7, AURKB, PPM1G, SAE1, LBHD1, PCDHB11, NAE1, MECR, TEAD4, MYCBP, TRIM27, NOP10, TEFM, EMG1, ISOC1, PSMD14, TMEM177, GET3, REXO2, FGFBP1, ALDH1B1, ZFP36,
ARMC6, ACYP1, PES1, NOAZFP, RAN, GADD45GIP1, INSIG1, RPRD1A, ZNF22, GMPPB, IMP4, CENPS-CORT, UROS, ACTR3B, NOC2L, CSE1L, PRKAA1, NOC4L, MRPS31, NDUFB2, CCT6A, FARSA, S100A8, EIF4E, PSMA4,
TMA16, IFITM2, LRRC40, SLCO1B3, HEATR3, DNAJC9, URB1, EMC8, NDUFAF3, AP1AR, RPL35, ALG6, DUT, TRA2B, IFI30, HSPA14, CCT2, EXOSC2, MED22, KIFBP, QTRT2, MAPKAPK5, LIF, WDR4, RNF126,
MCM4, DNAJC15, ARHGDIA, PAGR1, TTC27, HMGCS1, SRSF2, LAMTOR2, AK2, LIPT1, LOC124907782, BHLHE40, POLD2, POLR2D, SYK, ZNF146, WASF3, UBE2V2, DCAF17, PARP1, TCL1A, TFDP1, RNPS1, TOMM6, EIF2S1,
SRSF7, SH3D19, F3, GARS1, SNX10, SSNA1, SQOR, SNRPF, GTPBP4, SINHCAF, FCN1, BACE2, RSAD1, RFC4, EPRS1, KPNA3, RPS6KA1, GYS1, EIF3B, LIPG, RPL26L1, ARL4A, E2F3, HEMK2, CKLF-CMTM1,
NEK4, PMM2, PITPNC1, PNPO, DLAT, ARPC5L, FKBP5, OGN, SLC25A11, USP1, UBE3C, THOP1, DNM1, GTF2H4, SNRPE, HOPX, DDX39A, LOC124905557, DNA2, LDLR, TSR1, MAPT, CHST15, ATAD3A, POLR3G,
GTPBP6, HEATR1, CHCHD2, ASF1B, ODF2, ELAVL1, CERS1, DHFR, ASDURF, ECM2, CAB39, GINS4, CSTA, KLF7, DUSP7, QDPR, LYRM1, B3GNT2, RNASEH2A, SRSF3, DEXI, SCYL3, PFN1, HSPBAP1, MARS1,
SDAD1, SAC3D1, HDAC2, GFPT2, CAAP1, PSPH, RFWD3, ACY1, COLGALT1, SNRPB, COL4A2, PGRMC1, CAPN15, ACTR5, CHAF1B, FAAP100, TMEM38B, LAPTM5, SUV39H1, ISOC2, MRPS34, SPG21, YWHAH, RLIG1, SLC20A1,
CLPB, DENR, HACD1, TMEM160, LRP8, TK1, ZBTB16, SNRPA1, CYTH1, NDUFA7, ARMCX5, KCNE4, SCML1, COQ4, RNF34, NUP107, COQ3, BAG2, YRDC, SPRY1, NUP37, GEMIN2, BSPRY, FLAD1, ANAPC10,
SMARCA4, GLRX, CNN2, DESI2, MDN1, INPP5E, SLC25A15, P2RX5, MICU2, SLC25A10, LYRM4, EIPR1, MLST8, RHOB, PTS, RAP1GDS1, PRDM1, STOML1, RHBDF2, E2F5, NDUFB3, SDC1, CHST10, ZPR1, THUMPD2,
AREG, WASF1, HTD2, CASP8, MRM2, GATC, TUBA3C, ITGA6, S100A9, TNFRSF6B, TOE1, SMURF2, CGREF1, RRP7A, IMMT, HIGD1A, IL1A, SSR3, MIOS, LRFN4, DDX46, CEBPD, DFFB, ZBTB18, SMARCC1,
DNM1L, ALDH1A3, ZNHIT3, TRMT11, POLR2K, AASS, NNMT, IL32, ZNHIT2, CHSY1, CYREN, STAC, POLD1, EXOSC4, APOBEC2, RCL1, KANK1, NUTF2, ISCA1, ELAC2, WDR41, RBL1, NOP14, ENOSF1, AEN,
IER2, CMC2, MRS2, U2AF2, ARMC1, MRPL48, ERCC6L, DDX28, ITPA, DSCC1, CLNS1A, UBL5, NARS2, ERCC2, EGR1, THBS1, SEH1L, P2RY2, CSF3, MTAP, ANAPC1, DTL, GTF3A, PMPCA, ADORA2B,
BZW1, MEMO1, TAF4B, SLC39A4, MTG1, TMEM204, LRIG1, UMPS, FASTKD2, GTF2E2, SFXN1, SRD5A1, METTL8, FSTL3, OTUB2, POLR3E, LILRB2, DHX35, BCCIP, PPM1F, RFK, UBA5, FZD7, MCMBP, COA7,
POLR1F, VRK1, ACTN1, TBC1D2, BICD2, DHX9, NUP155, ARHGDIB, AFG3L2, POLR2L, CBLL1, MRPS33, NSMF, SYNCRIP, PPIF, ICE1, RBX1, RAD51C, ARIH2, PSMB3, GUF1, POLR1D, ADPRM, TIMM17A, TRIM32,
PAQR4, TOR4A, ZWILCH, CPOX, RFTN1, GYG1, MAPK1, KRI1, ETV5, FKBP3, ITGA4, IPO9, ELP5, CENPU, TMX1, KRT6B, AVEN, KRT6A, SETMAR, GOLM1, SCML2, RITA1, UBE2NL, POLR1E, PRRX1,
GTF2H2C, NFYB, ZFP36L2, ALG5, TRIP10, SLC25A24, PRR15L, OSBPL8, MCAT, SELENOT, LAPTM4B, OSMR, FASN, TCOF1, DUSP5, AGPS, TRIM25, VCPKMT, MAPK9, FXYD6-FXYD2, LDHD, GSPT1, AP2S1, TUBB4B, TBL3,
ITGB3BP, LYRM2, ATP13A2, DDX18, AIDA, PRDX4, PRR7, PPID, ATF5, NT5DC2, H2AJ, RIDA, PVR, SET, IFIT5, ERAL1, S100A14, KLF6, DYRK4, OSGEPL1, UGCG, EVL, HLF, LSM2, COG5,
MLH1, SCARB1, BZW2, TASOR2, CLOCK, ATP5PO, UBA3, MFHAS1, HNRNPF, SMTN, SNUPN, RARRES2, DHRS11, UTP25, TCERG1, LARP1, THAP1, ALPL, EIF4G1, ARPC5, TCFL5, LYPLA1, PSMA7, PRPS1L1, PDCD2,
GRB10, TTI2, WDCP, CNBP, GCDH, ZNF587B, CLIC4, EIF3J, MS4A4A, ATIC, WSB2, DBNDD2, UCHL3, LRRC15, ORC5, RAB5IF, UQCRFS1, LOC128966610, ASB13, COX10, SRPRB, ETV1, PRPF19, LOXL1, HRC,
DACT1, HNRNPDL, CARD8, ALDOC, TMX2, OASL, MT1X, TFRC, PRPF38B, LSM1, PTPN1, GCFC2, GOT2, SOCS2, GNA12, PTGS2, UBAP1, POGLUT1, ESF1, MYH6, CBX3, CEP170, HGH1, ABT1, ENO1,
EDEM3, IMPDH2, IDI1, MRPS10, TRMU, GEMIN6, AARS1, MIIP, PANX1, PSMD6, BLMH, ANP32A, KANSL2, ERO1A, EHD4
